muscular dystrophy DOID-9884 human GSE42806 sample 530
Homo sapiens, Enrichr library Disease Perturbations from GEO

Study: GSE42806
Set type: genes differentially expressed in disease samples or models against controls
Resource: http://www.ncbi.nlm.nih.gov/geo/

Up-regulated or higher (275):
ACKR3, ACOT8, ACSS1, ACTC1, ADAMTSL3, ADCY7, ADH1C, AMMECR1L, ANTXR1, APMAP, ARHGAP6, ARMCX6, ASPN, ATP13A3, ATP1A1, ATP6V0E2, ATP9A, AURKA, BAHCC1, BASP1, BBOF1, BCAT1, BEX2, BEX3, BICD1,
BIVM, C11orf71, CAB39, CADM2, CCDC3, CCN3, CD109, CD81, CD9, CDADC1, CDC123, CDCA7L, CDKN2C, CFAP263, CFH, CHCHD4, CHD1L, CHRDL1, CILP, CIRBP, CISD2, COL14A1, COL1A1, COL1A2, COL3A1,
COL5A2, COL6A3, COL8A1, COLGALT2, COPZ2, CPVL, CREB5, CTDSPL, CTNNA3, CTSF, CTSK, CUTA, CXCR4, CYFIP1, DKK3, DLEU1, DNAJA4, DPT, DPY19L3, DYNC1I1, EHBP1, ELOF1, EMB, ESR1, EXOSC7,
EYA1, FAM110B, FAM171A1, FBXO9, FEN1, FIBIN, FOXO6, FRAS1, FRMD8, FXYD6, FZD10, GABARAPL3, GAR1, GAS7, GCA, GGCT, GLT1D1, GNG2, GPR27, GPSM2, GSDME, H4C3, HACD1, HACL2, HDAC9,
HDHD5, HERC1, HEY1, HLA-DQA1, HLA-DRB4, HNMT, HOMER2, HOMER3, HOTTIP, HOXD8, HS6ST2, HTRA1, ICMT, IDH3B, IER3, IFT81, IGDCC4, IGFBP6, IGFN1, IGSF3, IL17RD, ITGA6, ITGAE, ITGAV, ITGBL1,
KCNS3, KCTD15, KCTD5, KIAA0319L, KLHDC8B, KLHL34, KLHL42, KRT10-AS1, KY, LAMB2, LAMP1, LBH, LDAF1, LDHB, LOC100506563, LOC646903, LOC728613, LRRN1, LTBP1, LUM, LYZ, MAFG, MAGED2, MAOA, MAP2K1,
MAP3K5, MARK1, MEST, MFAP5, MICOS10, MIS12, MLLT11, MPC1, MPEG1, MRC1, MT-ND6, MTIF2, MXRA5, MYH10, MYH3, MYL4, MYOM3, NABP1, NDN, NDUFS6, NEK9, NES, NIFK-AS1, NIPSNAP3A, NPTN-IT1,
NPY6RP, NSUN2, OLFML3, P2RX5, P4HA2, PAG1, PCOLCE2, PDGFD, PDGFRL, PEG3, PEX7, PITHD1, PLEKHG1, PPARGC1B, PPM1K, PRADC1, PRSS23, PRUNE2, PSD3, PSMB5, PSMC1, PTGFRN, PTPRC, PXDN, QPRT,
RAB13, RAB9B, RABGGTB, RAP2A, RBL1, RC3H2, RCAN1, RCBTB1, RELL1, RIMOC1, RNF128, RNF168, RRM2B, SBK1, SEC13, SERPINI1, SETD9, SFRP2, SGMS2, SH3KBP1, SLC25A14, SLC25A44, SLC35E3, SLC38A6, SLC38A9,
SLC39A10, SLC7A1, SLC9D1, SMS, SNX11, SNX17, SNX7, SOBP, STAMBPL1, STON2, SYNE3, TASP1, TAX1BP3, TCEAL3, TCEAL7, TFRC, TGFB2, THBS4, TM2D3, TMED8, TMEM134, TMEM60, TMEM9B, TRAFD1, TRIM2,
TRIO, TSLIG3A, TUBA1A, TUBB2B, TWF2, UBE2L6, UCHL1, UGDH, USP12, VPS4B, WDR37, WIPF3, WLS, WWP2, XG, YRDC, ZBTB46, ZFAND6, ZFYVE16, ZFYVE21, ZMIZ2, ZNF236, ZNF436-AS1, ZNF701, ZWILCH

Down-regulated or lower (325):
ABCA1, ABCA5, ABHD3, ABRA, ACTN3, ADH1B, ADRM1, AHCYL1, ALDH1L1, APOD, AQP1, AQP4, ARMC1, ART3, ASB2, ATF7, ATM, ATP1A2, ATP23, ATP2A1, ATP2B2, ATP5ME, ATP5PD, ATXN3, ATXN7,
AUTS2, B4GALT1, BKGD, BLOC1S1, BLTP1, C10orf71, C18ORF21, C1RL, C3, CA2, CALR, CAPN3, CCDC69, CCNG1, CCNL1, CEBPB, CEBPD, CFLAR, CHAMP1, CHCHD10, CHD8, CHURC1, CITED2, CLTCL1, CMYA5,
COCH, COL4A3, COMMD6, COX6A2, COX7A1, CWC15, DDIT4L, DHPS, DKFZP451A211, DLEU2, DLST, DNASE1L1, DUSP3, ECHDC3, EDEM3, EEF1A2, EEF1B2, EGR1, ELOB, EMC3, EN1, ETS2, EXOSC10, EZR, FABP4,
FAM21D, FBP2, FBXO11, FEZ2, FKBP5, FMO2, FOXO3B, FOXO4, FOXP2, FXYD1, GADD45B, GALNT15, GAMT, GATAD1, GDNF, GINM1, GLRX, GOLGA6L5P, GPD1, GRB14, GSTP1, GTF2F2, GUSBP3, GYPC, H1-10,
H3P6, HMOX1, HNRNPH1, HOPX, HSF2, HSP90AB1, HSPB6, HSPD1, HSPG2, IDI2, IER5, IFI27, ITCH, JUN, KCNQ5, KLF2, KMT2C, LAMTOR2, LGALS1, LIN37, LINC00844, LMOD1, LMOD3, LOC100190986, LOC100505497,
LOC100505584, LOC100505937, LOC100506295, LOC100506966, LOC100510649, LOC399491, LOC728730, LRRC14, LSM3, LSM8, MAP1S, MAP2K2, MAP3K13, MAPKAPK5-AS1, MBD6, MBNL1, MBNL1-AS1, MBNL2, MED25, MED30, MEF2D, MFN2, MGP, MID1IP1, MIR570HG,
MLLT10, MRPL1, MRPL38, MRPL4, MRPL40, MSANTD2, MT1E, MT1X, MTIF3, MTLN, MTURN, MYBPC2, MYH1, MYH2, MYL11, NANOS1, NDUFB10, NDUFB4, NDUFB7, NDUFS4, NDUFS8, NDUFV2, NDUFV3, NFIL3, NFIX,
NFKBIZ, NIFK, NKTR, NME7, NMRK2, NNMT, NOL12, NOP10, NPIPB5, NR4A1, NRIP1, NUDCD2, NUPR1, OGDH, OSBPL8, OTUD1, PA2G4, PACS2, PALMD, PDAP1, PDCD5, PDE11A, PDK4, PDLIM7, PEBP4,
PEX14, PFKFB3, PHTF2, PKM, PKP2, PLEKHH1, PLPP3, POLR2E, POLR2J, POLR2J2, PON2, PPA2, PPDPFL, PPP1R1A, PRKCI, PRKDC, PRPF40A, PRPF8, PSIP1, PSMD3, PTMAP5, RACK1, RASA4, RASA4B, RASEF,
RASSF3, RBIS, RBMXL1, RHOA, RHOB, RHOBTB1, RNF157, RNPC3, RPL11, RPL13, RPL13AP6, RPL17, RPL18AP3, RPL19, RPL21, RPL23A, RPL26, RPL28, RPL29, RPL32, RPL34, RPL35, RPL36, RPL36A, RPLP2,
RPS14, RPS14P3, RPS20, RPS24, RPS26, RPS27, S100A1, SCAF8, SCYL1, SDHB, SEMA3G, SETD2, SETD5, SF3B5, SF3B6, SLC29A2, SLC2A4RG, SLC5A3, SLC7A6, SLC9A3-OT1, SLFN5, SLX9, SMARCC2, SMPDL3A, SMYD2,
SNAP29, SNHG19, SNHG5, SNRPD2, SNRPN, SNURF, SOCS3, SPEN, SPTB, SRRM1, SS18, SUMO2, SVIP, TESK1, THUMPD2, TIMP4, TLE1, TMEM181, TMEM192, TMEM52, TNNC2, TNNI2, TNNT3, TNS2, TOMM7,
TPRKB, TRAPPC2, TRAPPC5, TRIP10, TSC2, TSPAN8, TXNIP, UBC, UBN2, UGT3A1, USP54, VWF, WASHC2C, WASHC4, YWHAE, ZNF12, ZNF280D, ZNF493, ZNF516, ZNF565, ZNF638, ZNF655, ZNF814, ZNF91, ZXDC
